Organism: Homo sapiens
Source: Enrichr library LINCS L1000 Chem Pert
Set type: genes differentially expressed after treatment with a drug or compound
Resource: https://clue.io/

Up-regulated or higher (6):
CAPN6, CLEC16A, PIK3R3, CAP2, BZW1, ATXN2L

Down-regulated or lower (10):
ABHD2 ATP2A2 ATP9A CD40 FGA GFAP GHITM H2BC5 PPP1R14B SOX11

Gene list: CPC014 PHH 24H-s1095-10.0
